CPC006 A549 6H-rottlerin ncgc00025228-11-9.68
Homo sapiens, Enrichr library LINCS L1000 Chem Pert

Set type: genes differentially expressed after treatment with a drug or compound
Resource: https://clue.io/

Up-regulated or higher (140):
HSD17B11 HACD3 SLC22A1 CDH3 KCNK15 CREB3L1 CWC25 NQO2 HLF JUN GZMA SLC5A6 OR2B2 NOS3 THAP11 ATP2B3 GABRB3 CAP2 COL4A3 PHKB ADH5 ARHGEF3 FAIM CNR1 CARMIL1
DR1 FAM149B1 FFAR2 ASCL1 CDKN1C SYK BCR GLP2R CAPN10 FBXL12 CXCR5 SMNDC1 PRKAG2 GNG5 CDH4 CCDC59 ACTG1 EDA2R PPIL2 ATP2B1 EIF1AX JPT2 KIF2C CCL25 CA4
GULP1 MNAT1 CD33 MAIP1 GREM2 ACKR4 ATP11A TCERG1 AQP1 CENPS CHD8 ADCYAP1 HEMK1 DRD2 ZXDB HNF4G AURKA UBQLN2 EMC7 GPR22 CLDN7 MIR9-1HG AP2S1 CDC42EP4 CFH
PAX4 ALG8 AQP7 UBE2C ADCY2 ABCF2 CPN2 MVB12B DLEC1 ITGA7 CPD COL8A2 COL1A1 ARHGAP28 HNF4A RNASEH2A SNCA ATP1A1 ALDH7A1 ZWINT FAM13B PRCP ZXDC BCLAF1 CCR9
DDB1 CACNG4 CSN1S1 CEP76 DPM2 DCAF10 CACNG5 DYNC2LI1 RPL18 ASRGL1 CALM1 RREB1 MPC2 NPC1 CD244 ANP32A FOXRED2 EPOR UTP14A SLC25A13 ACSBG1 C11orf71 CETN2 C5 AMDHD2
HDAC6 RPA1 GRID2 TRIM13 SH3BP5 SOX11 EZH2 PLCE1 KCTD5 EDA NPEPL1 CASP1 CBLL1 REEP4 CHP2

Down-regulated or lower (70):
ACAA1, ADGB, AGGF1, AHCYL2, AHNAK, AK2, ALDH3B1, AMZ2, APPBP2, ARMH3, ASB4, ASGR1, ATF6, ATG12, ATP6V1E1, ATRX, ATXN7L1, B3GALT1, BCKDHB, BCL6, BLTP1, CCND3, CHN2, CLN5, CNN3,
COG7, CUL9, CYB561, DAP, DCTN5, DKFZP434A062, DPF2, DUSP7, EED, EGFL6, EGFR, ENOPH1, ERN1, EXOSC2, FLJ11292, FXYD7, GABRR2, GTF2E2, GYG2, HROB, KAZN, LBP, LMX1B, MACF1, MBNL1,
NR2E3, OXCT1, PCM1, PIERCE1, PPP1R17, PPP1R7, PPWD1, PRKCI, PRR5, PVALB, PVR, RPN1, SESN1, SINHCAF, SNHG20, TGM1, TGM2, TUBB6, ZNF274, ZNF83
